Organism: Rattus norvegicus
Source: Enrichr library DrugMatrix
Set type: genes differentially expressed in rat or human cells and tissues after a compound
Resource: https://ntp.niehs.nih.gov/drugmatrix/

Up-regulated or higher (313):
Abcf2, Acaa2, Acadl, Acadm, Acads, Acadvl, Acox1, Acsl1, Acy1, Adamtsl4, Adh1c, Adprhl1, Aifm1, Ak3, Akr1a1, Akr1b1, Amfr, Ankmy2, Ap1s2, Ap2m1, Apoo, Arf4, Arhgap21, Arl6ip5, Armc10,
Armcx3, Atp1b1, Atp5f1c, Atp5mc1, Atp5mc2, Atp5pb, Atp5po, Bag3, Bckdhb, Bckdk, Bhlhe41, Bola3, Bpnt1, Bri3, Brox, Bsg, C1qbp, Calm2, Calm3, Canx, Carhsp1, Casq1, Cavin3, Cbx6, Ccdc141,
Ccl5, Ccnd2, Ccng1, Ccnt2, Cdc42, Cdv3l1, Ciapin1, Cipc, Cisd1, Ckm, Clic2, Clpx, Cops4, Cops9, Coq10a, Coq9, Cox14, Cox18, Cox6a2, Cox7b, Cox8b, Cpd, Cpt1b, Cryab, Csde1,
Csrp3, Ctnnal1, Cul3, Cxcl11, Cxxc5, Cyb5b, Cycs, Dars1, Dcn, Dcxr, Ddi2, Degs1, Dhrs11, Dhrs7c, Dlat, Dll1, Dusp7, Dynll1, Echs1, Eef1b2, Ehd4, Eif5, Emc2, Exosc4, Faap24,
Fam76a, Fam89b, Fbxw5, Fh, Fitm1, Fkbp1a, Fundc1, Gadd45a, Gbe1, Glul, Got2, Gpc1, Gpcpd1, Gpx3, Gspt1, Hadhb, Herpud1, Hmgn3, Hnrnpk, Hprt1, Hsbp1, Hspa5, Hspb6, Hspb8, Ibsp,
Inha, Irf7, Isg20l1, Itm2c, Ivd, Ivns1abp, Jade1, Kat2b, Klc1, Kmt5a, Kmt5c, Lamtor1, Ldb3, Ldha, Ldhb, Lgalsl, Lmod2, LOC100125365, LOC690109, Ltbp4, Macrod1, Marchf6, Mat2b, Mavs, Mdh2,
Me1, Me3, Mgat3, Micos10, Mims1, Mlycd, Mmp14, Mpc1, Mrpl28, Mrpl30, Mrps35, Mrps9, Msantd4, Mtarc2, Mylk3, Napa, Ndrg4, Ndufaf8, Ndufb11, Ndufb5, Ndufb8, Ndufs7, Nedd4, Nedd8, Nek7,
Nme2, Nploc4, Nr1d2, Nrbp2, Nsa2, Ntmt1, P4hb, Pccb, Pde4dip, Pdia3, Pdk2, Penk, Pfdn1, Pgam1, Pgk1, Pgp, Phb2, Phldb1, Phospho1, Phpt1, Pik3ip1, Pitrm1, Pkig, Pklr, Plaat3,
Plin3, Plpbp, Plpp3, Plpp7, Pnrc2, Poglut3, Pola2, Ppif, Ppm1b, Ppp1cb, Ppp1cc, Ppp1r18, Prdx2, Psma1, Psma5, Psma6, Psmc1, Psmd2, Psmd6, Psme1, Psmg1, Ptgis, Ptgr2, Ptpn11, Pts,
Pttg1ip, Puf60, Qki, Rab12, Rack1, Raly, Ramp2, Rdh16, Rheb, Rhot1, Rmnd5a, Rnpep, Rpl10, Rpl10a, Rpl6, Rps8, Rraga, S100a1, Samm50, Schip1, Scn7a, Sdcbp, Sdhd, Selenop, Selenow,
Serping1, Sgta, Sh3bgr, Slc16a1, Slc25a20, Slc25a4, Slc48a1, Slco2b1, Sln, Smpd1, Snn, Snrnp27, Snrpel1, Snx33, Sod1, Sorbs2, Sparc, Sptbn1, Srgn, Srsf5, Stradb, Sub1, Suclg1, Sulf2, Dst,
Swi5, Sypl1, Tdrd7, Tfam, Thada, Timm10, Tle5, Tm9sf2, Tmem134, Tmem147, Tmem14c, Tmem41a, Tmem50a, Tmem50b, Tmem65, Tmt1a, Tnni3, Tpd52l1, Tpp1, Tpt1, Trak1, Trappc8, Tyrobp, Ube2b, Ube2r2,
Urod, Use1, Usp14, Usp2, Usp28, Vamp5, Vdac2, Vegfb, Ybx1, Ywhag, Zbtb7a, Zeb1, Zfp330

Down-regulated or lower (287):
Ybx3, Eif2b4, Pabir1, Rtn1, C10h17orf58, Scp2, Tnks2, Hnrnpm, Pgap6, Mrps18b, Rpl35a, Fhl2, Postn, Psmb7, Hhatl, Laptm4b, Mgp, Hrg, Ccn2, Prr14, Eln, Slc38a2, Rps7-ps20, Khk, Tfrc,
Bzw2, Alox15, C19h1orf198, Txnip, Mapk8ip1, Ube2l3, Pecr, Nlgn2, Ldaf1, Mif, Vdac3, Kmt2b, Obscn, Arl2bp, Son, Stmn1, Pdk4, Lmcd1, Bpgm, Immt, Hrc, Rpsa, Rnps1, Glod5, Sert1,
Sltm, G0s2, Ppp2cb, Sorbs1, Rarres2, Prickle1, Atp5mf, Pon2, Cav1, Rsrc2, Dusp2, Ehd2, Prph, Serpini2, Col4a5, Coq3, Tnfrsf12a, Ucp2, Enc1, Cd36, RGD1561117, Gypc, Tacr1, Ghdc, Slc4a1ap,
Cd74, Bmal1, Rhoa, Dsp, Ccl6, Cmbl, Perp, Abi1, Smim3, Golga4, Tmed9, Palm2akap2, Dlc1, Pnrc1, Ahdc1, Loxl1, Rpl29, Mrps5, Dennd5a, Park7, Snx3, Dync1li2, Tln2, Tmcc2, Jup,
Inpp5a, Tubb4b, Rps15, Otud4, Prpsap2, Phlda1, Srp68, Btf3, Cdc5l, Kcnk3, Myadm, Wdr83os, Vps51, Lyz2, Rfx7, Lamtor2, Rps17, Gja1, Mrps28, Trim72, Gnb1, Rtl8a, Abhd8, Akt2, Plekhf1,
Crym, Txn1, Igfbp3, Hmga2, Rps6, Zfp36l1, Cavin2, Trim63, Gclm, Dot1l, Npm1, Dram2, Nnt, Lgals1, Ndufa3, Mxd4, Mkrn1, Rbms2, Fblim1, Psmd4, HIAT1, Fam111a, Vwf, Prkra, Pcca,
Rbm22, Rpl23, Psma4, Anxa5, Anp32e, Myl3, Ppp1r3c, Sdhb, Hdac7, Dyrk2, Gsta2, Hikeshi, Tgm2, Rpl12, Nae1, Col4a1, Shank3, Adora3, Atp5f1d, Eps8, Eif4a1, Itgb1bp2, Mybpc3, LOC120102456, Popdc2,
Egln1, Pmpca, Vim, Ipo7, Clu, Psmb10, Plbd1, Ndufa5, Fbxw11, Shmt2, Col5a3, Ldhal1, LOC120101643, Sox18, Tpm1, Mast4, Stau1, Hspa8, Tagln2, Tuba1b, Nptn, Etfb, Myh9, Baat, Cdkn1a,
Coa5, Retsat, Tarbp2, Rcan2, Snw1, Hspb7, Banf1, Col6a3, Cstb, C13h1orf115, Stard7, Mmp2, Crat, Rpl32, Rrp7a, Ndufs2, RT1-Da, Pdlim1, Gnpat, Hacd1, Tln1, Chchd3, Hk1, Fgf9, Slc35f5,
Alas1, Casq2, Zfp219, Dusp11, Nisch, Auh, Ndufs6, Babam1, Mrpl15, Ccni, Depp1, Rps11, Cmc1, Trim28, Cfl1, Acat1, Alas2, Tjp1, Copa, Rps5, Dus1l, Htra3, Zfp142, Psmb4, Nptxr,
Fez2, Igfbp5, Fads3, Fhl1, Acta1, Mrps33, Sparcl1, Slpi, Kgd4, Zfand6, Mef2a, Chtopl1, Prdx1, Kcna2, Pdlim3, Ptp4a3, Commd9, Rps10, Tns1, Fabp4, Cox5a, Vegfa, Pitpnb, Hcfc1r1, Rps3a,
Tomm22, Rufy1, Mrps16, Tmlhe, Atp5mc3, Pxdn, Rrad, Tppp3, Nfib, Rnf10, Ywhah, Ndufa10l1

Set: Olanzapine-23 mg/kg in CMC-Rat-Heart-1d
